Organism: Homo sapiens
Source: Harmonizome dataset Tahoe Therapeutics Tahoe 100M Perturbation Atlas
Set type: drug perturbation
Association: gene-drug perturbation associations by differential expression of gene following drug perturbation
Measurement: gene expression by RNA-seq

Increased expression (100):
FOXO1, EGR1, PLAT, MSN, LAMC2, PODXL, OSMR, PALM2AKAP2, RIN2, DUSP4, LUZP1, ITGA2, HSD17B2, MACF1, MYH9, APLP2, ITGA3, ITGA6, HLA-B, BCL2L1, CAPRIN2, KIAA0040, BCAR3, PTHLH, GPRC5A,
JAG1, SEPTIN9, ETS1, KTN1, ANKRD12, STC1, SLCO4A1, TNS4, MCL1, CEMIP, ID1, VCL, TGM2, DOK5, PLEC, VMP1, ST3GAL6, SH3PXD2A, ASPH, TNFRSF10D, CENPF, MYADM, TPM4, CD59, TPM3,
AMOTL1, RAD51B, EHF, SRRM2, LDLR, PHLDA1, N4BP2L2, CD44, FLOT1, CDCP1, BMAL2, SMYD3, MIDN, LRRC8A, PDLIM1, ZBTB20, PTPN1, MICAL2, SOX7, HSP90AA1, FOSL1, PRRC2C, IVNS1ABP, ADAMTS1, GBE1,
ABCA1, TMEM87A, MAP4K4, NTSR1, SWAP70, PCDH1, SOX13, AKAP6, SEMA4B, HNRNPU, PLXNA2, RBM25, ACTN1, ARHGAP23, FOXP1, NCEH1, PTPN13, TMC7, PNN, CTNND1, KCNK1, CCNL1, IER2, DCUN1D3, BCL3

Decreased expression (100):
TRIO, GAPDH, FLNB, PGK1, PTMA, RICTOR, ANXA1, MEF2A, GNAS, TMSB10, TIMP3, ARL6IP1, H1-0, ESYT2, NAV2, SQLE, S100A10, IL1RAPL1, MORF4L2, KDM3A, PSD3, HSPA5, AHNAK, ITCH, ARFGEF2,
ARID4B, GRB10, SPAG9, DLG1, KRT17, ANKRD11, ERO1A, NDRG1, ABTB2, GARS1, ADAMTS16, ATP1B1, HERC4, PDLIM5, SQSTM1, SCD, FTH1, PTPRJ, COG5, TMSB4X, QKI, FOXO3, POLR2A, DPM1, RLF,
MYOF, MT1X, LDHA, P4HA1, ZCCHC7, PTK2, MBNL2, ANLN, ABL2, MARCHF6, OGA, RBM39, ENO1, HSP90B1, SEC31A, POTEF, SLMAP, LMNA, EZR, RAB1A, MKLN1, KCNMA1, MXI1, INSIG2, SBF2,
TAGLN2, RAB6A, RNF145, RUNX1, SDCBP, UBE2H, RAI14, KMT2C, HOOK2, PDK3, RBPJ, CAV1, COPA, IRF2BP2, FSCN1, RPS6KA3, ARHGEF10, ZEB1, AFF4, MRPS6, AKAP13, PKM, HELZ, SLC5A3, IARS1

Gene set: Verteporfin_Hs 766T
Verteporfin perturbation in Hs 766T cell line (Tahoe Therapeutics)
